Organism: Homo sapiens
Source: Enrichr library LINCS L1000 Chem Pert
Set type: genes differentially expressed after treatment with a drug or compound
Resource: https://clue.io/

Up-regulated or higher (126):
- AAMDC (adipogenesis associated Mth938 domain containing)
- NQO2 (N-ribosyldihydronicotinamide:quinone dehydrogenase 2)
- CTSD (cathepsin D)
- OLR1 (oxidized low density lipoprotein receptor 1)
- CD3D (CD3 delta subunit of T-cell receptor complex)
- ADD3 (adducin 3)
- LAMP3 (lysosome associated membrane protein 3)
- CHI3L1 (chitinase 3 like 1)
- PLVAP (plasmalemma vesicle associated protein)
- APLP2 (amyloid beta precursor like protein 2)
- XYLT1 (xylosyltransferase 1)
- PRAF2 (PRA1 domain family member 2)
- CYP1B1 (cytochrome P450 family 1 subfamily B member 1)
- SULF1 (sulfatase 1)
- GATAD1 (GATA zinc finger domain containing 1)
- TIMP3 (TIMP metallopeptidase inhibitor 3)
- ACKR1 (atypical chemokine receptor 1 (Duffy blood group))
- IDS (iduronate 2-sulfatase)
- MCUR1 (mitochondrial calcium uniporter regulator 1)
- MEIS1 (Meis homeobox 1)
- HLA-DQA1 (major histocompatibility complex, class II, DQ alpha 1)
- CYP4B1 (cytochrome P450 family 4 subfamily B member 1)
- TRBC1 (T cell receptor beta constant 1)
- MYCN (MYCN proto-oncogene, bHLH transcription factor)
- MAN2B1 (mannosidase alpha class 2B member 1)
- PECAM1 (platelet and endothelial cell adhesion molecule 1)
- CLU (clusterin)
- TMSB15A (thymosin beta 15A)
- SLIT2 (slit guidance ligand 2)
- ADH1B (alcohol dehydrogenase 1B (class I), beta polypeptide)
- FOLR1 (folate receptor alpha)
- CXCL9 (C-X-C motif chemokine ligand 9)
- ITK (IL2 inducible T cell kinase)
- ZNF83 (zinc finger protein 83)
- TRA2A (transformer 2 alpha homolog)
- SERPING1 (serpin family G member 1)
- TCTA (T cell leukemia translocation altered)
- IGFBP2 (insulin like growth factor binding protein 2)
- ASMTL (acetylserotonin O-methyltransferase like)
- ZNF264 (zinc finger protein 264)
- GALNT12 (polypeptide N-acetylgalactosaminyltransferase 12)
- DMTF1 (cyclin D binding myb like transcription factor 1)
- CRIP1 (cysteine rich protein 1)
- DDHD2 (DDHD domain containing 2)
- AMFR (autocrine motility factor receptor)
- FN1 (fibronectin 1)
- CKLF (chemokine like factor)
- FGFR4 (fibroblast growth factor receptor 4)
- FXYD2 (FXYD domain containing ion transport regulator 2)
- FRZB (frizzled related protein)
- GNG10 (G protein subunit gamma 10)
- CHRDL1 (chordin like 1)
- HSPB8 (heat shock protein family B (small) member 8)
- GNAS (GNAS complex locus)
- ATP6V1D (ATPase H+ transporting V1 subunit D)
- CD200 (CD200 molecule)
- ITM2A (integral membrane protein 2A)
- PLAAT4 (phospholipase A and acyltransferase 4)
- POLR2L (RNA polymerase II, I and III subunit L)
- STC1 (stanniocalcin 1)
- TM7SF2 (transmembrane 7 superfamily member 2)
- GSTO1 (glutathione S-transferase omega 1)
- ENPP2 (ectonucleotide pyrophosphatase/phosphodiesterase 2)
- AOC3 (amine oxidase copper containing 3)
- DCUN1D4 (defective in cullin neddylation 1 domain containing 4)
- ZSCAN18 (zinc finger and SCAN domain containing 18)
- DYNLT3 (dynein light chain Tctex-type 3)
- TCTN1 (tectonic family member 1)
- PEX11A (peroxisomal biogenesis factor 11 alpha)
- ID4 (inhibitor of DNA binding 4)
- EIF5A (eukaryotic translation initiation factor 5A)
- ADGRF5 (adhesion G protein-coupled receptor F5)
- GDE1 (glycerophosphodiester phosphodiesterase 1)
- CXCL10 (C-X-C motif chemokine ligand 10)
- G0S2 (G0/G1 switch 2)
- TUSC3 (tumor suppressor candidate 3)
- FHL1 (four and a half LIM domains 1)
- CPD (carboxypeptidase D)
- GPX3 (glutathione peroxidase 3)
- IFITM1 (interferon induced transmembrane protein 1)
- CCL19 (C-C motif chemokine ligand 19)
- FOS (Fos proto-oncogene, AP-1 transcription factor subunit)
- ALDOA (aldolase, fructose-bisphosphate A)
- COL2A1 (collagen type II alpha 1 chain)
- SPARCL1 (SPARC like 1)
- TNS3 (tensin 3)
- CTSC (cathepsin C)
- BBLN (bublin coiled coil protein)
- SHANK2 (SH3 and multiple ankyrin repeat domains 2)
- ZMYM2 (zinc finger MYM-type containing 2)
- RHOBTB3 (Rho related BTB domain containing 3)
- THY1 (Thy-1 cell surface antigen)
- SCARB2 (scavenger receptor class B member 2)
- METRN (meteorin, glial cell differentiation regulator)
- OLFM1 (olfactomedin 1)
- EFNB2 (ephrin B2)
- GRIA2 (glutamate ionotropic receptor AMPA type subunit 2)
- WSB1 (WD repeat and SOCS box containing 1)
- SERPINA1 (serpin family A member 1)
- TXNIP (thioredoxin interacting protein)
- TMEM47 (transmembrane protein 47)
- IFI6 (interferon alpha inducible protein 6)
- IL1R1 (interleukin 1 receptor type 1)
- ASAH1 (N-acylsphingosine amidohydrolase 1)
- PRSS8 (serine protease 8)
- CKB (creatine kinase B)
- RGS5 (regulator of G protein signaling 5)
- EPCAM (epithelial cell adhesion molecule)
- SH2D1A (SH2 domain containing 1A)
- PCYOX1 (prenylcysteine oxidase 1)
- TSPAN31 (tetraspanin 31)
- CYBA (cytochrome b-245 alpha chain)
- TSPAN7 (tetraspanin 7)
- EGR1 (early growth response 1)
- SCG2 (secretogranin II)
- EPHX1 (epoxide hydrolase 1)
- GUCY1B1 (guanylate cyclase 1 soluble subunit beta 1)
- CD3E (CD3 epsilon subunit of T-cell receptor complex)
- CDIPT (CDP-diacylglycerol--inositol 3-phosphatidyltransferase)
- VEGFA (vascular endothelial growth factor A)
- CADM1 (cell adhesion molecule 1)
- AQP1 (aquaporin 1 (Colton blood group))
- VWA5A (von Willebrand factor A domain containing 5A)
- RBPMS (RNA binding protein, mRNA processing factor)
- TCF4 (transcription factor 4)
- LAMP2 (lysosome associated membrane protein 2)

Down-regulated or lower (95):
ABCF3 AKR1B10 APEX1 ATMIN ATP1B1 CCL2 CCNB2 CD164 CD74 CDC20 CDC25B CDC42EP4 CLTC DDIT4 DNAJA1 DUSP4 EEF1D EIF4A3 FBL FCGBP GABRP HLA-DPA1 HLA-DRA HMGB2 HSP90AA1
HSP90AB1 HSPA8 HSPD1 IDH3B IDI1 IGF2BP3 IGKC IGL JADE2 JMJD6 JPT1 KIF14 KPNA2 KRT17 KRT18 KRT6B KRT7 LDLR MAFF MAPK6 MARCKS MCL1 ME2 MKKS MKNK2
MYBPC1 NFKBIA NOP56 OPN3 PACSIN3 PCLAF PCNA PDE4B PI3 PKM PLS1 PSD3 PSMG1 PTPRE PUF60 RAN RASSF2 RGS2 RNMT S100A9 SFRP1 SIK1 SLC16A3 SLC38A2 SNRPB
SOX4 SPINK1 SPRR3 SUV39H1 TCN1 TCP1 TOB1 TOP2A TRAPPC3 TSPAN8 TUBB3 TXLNA TXNRD1 UAP1 UGT2B17 VCAN YBX3 YTHDF1 ZBTB18 ZFP36L1

Gene set: LJP007 HCC515 24H-CGP-60474-10
